BA-39-OX47_1uM
Homo sapiens, Harmonizome dataset NIBR DRUG-seq U2OS MoA Box Gene Expression Profiles

Dose=1uM, N-[(3S)-3-[benzoyl(methyl)amino]-4-phenylbutyl]isoquinoline-3-carboxamide (Novartis, 59475208)

Link: https://pubchem.ncbi.nlm.nih.gov/compound/59475208
Set type: drug perturbation
Association: gene-drug perturbation associations by differential expression of gene following drug perturbation
Measurement: gene expression by RNA-seq

Increased expression (14):
- LGALS3BP (galectin 3 binding protein)
- UBA1 (ubiquitin like modifier activating enzyme 1)
- DNAJA1 (DnaJ heat shock protein family (Hsp40) member A1)
- TIMP1 (TIMP metallopeptidase inhibitor 1)
- EIF3G (eukaryotic translation initiation factor 3 subunit G)
- BOP1 (BOP1 ribosomal biogenesis factor)
- PTPMT1 (protein tyrosine phosphatase mitochondrial 1)
- GAPDH (glyceraldehyde-3-phosphate dehydrogenase)
- CMTM3 (CKLF like MARVEL transmembrane domain containing 3)
- RPS15A (ribosomal protein S15a)
- TUBB (tubulin beta class I)
- CDC20 (cell division cycle 20)
- KRT81 (keratin 81)
- CALU (calumenin)

Decreased expression (27):
- CMTM8 (CKLF like MARVEL transmembrane domain containing 8)
- ALDH9A1 (aldehyde dehydrogenase 9 family member A1)
- ZNHIT3 (zinc finger HIT-type containing 3)
- PLIN4 (perilipin 4)
- MYH10 (myosin heavy chain 10)
- RMDN3 (regulator of microtubule dynamics 3)
- ZNF599 (zinc finger protein 599)
- RAN (RAN, member RAS oncogene family)
- DHRS2 (dehydrogenase/reductase 2)
- INKA2 (inka box actin regulator 2)
- TTC5 (tetratricopeptide repeat domain 5)
- ATP5PF (ATP synthase peripheral stalk subunit F6)
- SMARCD3 (SWI/SNF related BAF chromatin remodeling complex subunit D3)
- IER5 (immediate early response 5)
- DCAF4 (DDB1 and CUL4 associated factor 4)
- CDC42BPA (CDC42 binding protein kinase alpha)
- RARS2 (arginyl-tRNA synthetase 2, mitochondrial)
- YBX1 (Y-box binding protein 1)
- VAMP1 (vesicle associated membrane protein 1)
- MCM3 (minichromosome maintenance complex component 3)
- POLR3D (RNA polymerase III subunit D)
- NOL4L (nucleolar protein 4 like)
- GNAS (GNAS complex locus)
- HNRNPA2B1 (heterogeneous nuclear ribonucleoprotein A2/B1)
- ANXA7 (annexin A7)
- TMEM98 (transmembrane protein 98)
- RUNX2 (RUNX family transcription factor 2)
